Organism: Homo sapiens
Source: Harmonizome dataset LINCS L1000 CMAP Signatures of Differentially Expressed Genes for Small Molecules
Set type: small molecule perturbation
Association: gene-small molecule associations by differential expression of gene following small molecule perturbation
Measurement: gene expression by L1000 assay

Increased expression (54):
- 1060P11.3
- ADAM9 (ADAM metallopeptidase domain 9)
- AKAP12 (A-kinase anchoring protein 12)
- ANXA10 (annexin A10)
- ARHGAP29 (Rho GTPase activating protein 29)
- AZGP1 (alpha-2-glycoprotein 1, zinc-binding)
- BST2 (bone marrow stromal cell antigen 2)
- CD24 (CD24 molecule)
- CKS1B (CDC28 protein kinase regulatory subunit 1B)
- CXADR (CXADR cell adhesion molecule)
- CYP3A5 (cytochrome P450 family 3 subfamily A member 5)
- DEFB1 (defensin beta 1)
- DEPP1 (DEPP autophagy regulator 1)
- DNAJC12 (DnaJ heat shock protein family (Hsp40) member C12)
- EFEMP1 (EGF-like fibulin extracellular matrix protein 1)
- EIF5A (eukaryotic translation initiation factor 5A)
- EPHA3 (EPH receptor A3)
- FGFR2 (fibroblast growth factor receptor 2)
- FRZB (frizzled related protein)
- GAGE3
- HBE1 (hemoglobin subunit epsilon 1)
- HEATR1 (HEAT repeat containing 1)
- HLA-DQA1 (major histocompatibility complex, class II, DQ alpha 1)
- IGFBP2 (insulin like growth factor binding protein 2)
- KRT18 (keratin 18)
- LAMA3 (laminin subunit alpha 3)
- MAGEA12 (MAGE family member A12)
- MAGEA3 (MAGE family member A3)
- MCAM (melanoma cell adhesion molecule)
- MMP10 (matrix metallopeptidase 10)
- MT1E (metallothionein 1E)
- NAT1 (N-acetyltransferase 1)
- NEBL (nebulette)
- NELL2 (neural EGFL like 2)
- NFIB (nuclear factor I B)
- NT5E (5'-nucleotidase ecto)
- NTS (neurotensin)
- PHKA1 (phosphorylase kinase regulatory subunit alpha 1)
- PIK3CA (phosphatidylinositol-4,5-bisphosphate 3-kinase catalytic subunit alpha)
- PLA2G4A (phospholipase A2 group IVA)
- PSCA (prostate stem cell antigen)
- PSD3 (pleckstrin and Sec7 domain containing 3)
- PTGER3 (prostaglandin E receptor 3)
- PXDN (peroxidasin)
- SDC2 (syndecan 2)
- SEPTIN10 (septin 10)
- SERPINB5 (serpin family B member 5)
- TCEAL9 (transcription elongation factor A like 9)
- TES (testin LIM domain protein)
- TIMM8B (translocase of inner mitochondrial membrane 8 homolog B)
- TMEM100 (transmembrane protein 100)
- TMT1A (thiol methyltransferase 1A)
- TRIM2 (tripartite motif containing 2)
- ZBTB16 (zinc finger and BTB domain containing 16)

Decreased expression (28):
CCL5, OXA1L, CRISP3, H3-3B, RGS1, MYCN, CA12, LOXL1, NRCAM, TLE4, ATP8B4, ASRGL1, IRAG2, HDGFL3, CORO1A, KIT, BASP1, CLEC2B, H2AZ2, BZW2, ALOX5AP, HSPA2, DNAJB6, PAEP, TLK2,
RFTN1, BAD, RFX5

Set: BRD-K21906513_UNC669_HEPG2_24_h_0.04_um
